# CLPP_KO_GDS4791_104_mouse_testis

Organism: Mus musculus (genes given as human orthologs)
Source: Harmonizome dataset GEO Signatures of Differentially Expressed Genes for Gene Perturbations
Set type: gene perturbation
Association: gene-gene associations by differential expression of gene A following perturbation of gene B
Measurement: gene expression by microarray

Increased expression (111):
- LAX1 (lymphocyte transmembrane adaptor 1)
- DHRS7 (dehydrogenase/reductase 7)
- PDE6A (phosphodiesterase 6A)
- LRRC38 (leucine rich repeat containing 38)
- DMGDH (dimethylglycine dehydrogenase)
- FOXA2 (forkhead box A2)
- SMCO3 (single-pass membrane protein with coiled-coil domains 3)
- KCNS1 (potassium voltage-gated channel modifier subfamily S member 1)
- GLRA3 (glycine receptor alpha 3)
- WNT16 (Wnt family member 16)
- PTBP1 (polypyrimidine tract binding protein 1)
- TNFSF10 (TNF superfamily member 10)
- TNFRSF25 (TNF receptor superfamily member 25)
- CCDC125 (coiled-coil domain containing 125)
- FGD3 (FYVE, RhoGEF and PH domain containing 3)
- BFSP2 (beaded filament structural protein 2)
- TFPI2 (tissue factor pathway inhibitor 2)
- PARP6 (poly(ADP-ribose) polymerase family member 6)
- SLC8A3 (solute carrier family 8 member A3)
- MMRN1 (multimerin 1)
- MACC1 (MET transcriptional regulator MACC1)
- RGS7BP (regulator of G protein signaling 7 binding protein)
- DRAM1 (DNA damage regulated autophagy modulator 1)
- CMKLR2 (chemerin chemokine-like receptor 2)
- KCNA5 (potassium voltage-gated channel subfamily A member 5)
- THEMIS2 (thymocyte selection associated family member 2)
- ZNF689 (zinc finger protein 689)
- RRM2 (ribonucleotide reductase regulatory subunit M2)
- IER5 (immediate early response 5)
- LRP3 (LDL receptor related protein 3)
- CHRNB1 (cholinergic receptor nicotinic beta 1 subunit)
- GIMAP6 (GTPase, IMAP family member 6)
- PCDH18 (protocadherin 18)
- TBC1D30 (TBC1 domain family member 30)
- RUMY1 (regulator of UNG2 and MKLN1 interacting yippee protein 1)
- SLC6A3 (solute carrier family 6 member 3)
- AURKAIP1 (aurora kinase A interacting protein 1)
- GPR158 (G protein-coupled receptor 158)
- PLCXD2 (phosphatidylinositol specific phospholipase C X domain containing 2)
- SHISA6 (shisa family member 6)
- IL7 (interleukin 7)
- ULBP1 (UL16 binding protein 1)
- DKK2 (dickkopf Wnt signaling pathway inhibitor 2)
- CROT (carnitine O-octanoyltransferase)
- SSTR2 (somatostatin receptor 2)
- CDX1 (caudal type homeobox 1)
- MYCT1 (MYC target 1)
- ESRRG (estrogen related receptor gamma)
- RNF183 (ring finger protein 183)
- DOCK5 (dedicator of cytokinesis 5)
- MIOX (myo-inositol oxygenase)
- SFRP2 (secreted frizzled related protein 2)
- SOCS2 (suppressor of cytokine signaling 2)
- PREX2 (phosphatidylinositol-3,4,5-trisphosphate dependent Rac exchange factor 2)
- SFMBT1 (Scm like with four mbt domains 1)
- PTAFR (platelet activating factor receptor)
- NPNT (nephronectin)
- SCN3B (sodium voltage-gated channel beta subunit 3)
- REM1 (RRAD and GEM like GTPase 1)
- SEMA3D (semaphorin 3D)
- LEPR (leptin receptor)
- PPP1R17 (protein phosphatase 1 regulatory subunit 17)
- LOC646862
- RRP12 (ribosomal RNA processing 12 homolog)
- EFNA1 (ephrin A1)
- RFLNB (refilin B)
- TXNDC12 (thioredoxin domain containing 12)
- OAS2 (2'-5'-oligoadenylate synthetase 2)
- KLHL28 (kelch like family member 28)
- OBI1 (ORC ubiquitin ligase 1)
- MAB21L3 (mab-21 like 3)
- LZTS2 (leucine zipper tumor suppressor 2)
- PDAP1 (PDGFA associated protein 1)
- OLAH (oleoyl-ACP hydrolase)
- KRT6B (keratin 6B)
- DEPDC5 (DEP domain containing 5, GATOR1 subcomplex subunit)
- VSTM2B (V-set and transmembrane domain containing 2B)
- MAD1L1 (mitotic arrest deficient 1 like 1)
- UBE2R2 (ubiquitin conjugating enzyme E2 R2)
- MYOT (myotilin)
- ARNT2 (aryl hydrocarbon receptor nuclear translocator 2)
- SLC19A3 (solute carrier family 19 member 3)
- SLC29A4 (solute carrier family 29 member 4)
- PCDHB7 (protocadherin beta 7)
- LONRF2 (LON peptidase N-terminal domain and ring finger 2)
- NTRK2 (neurotrophic receptor tyrosine kinase 2)
- OR52A1 (olfactory receptor family 52 subfamily A member 1)
- CD19 (CD19 molecule)
- AMDHD1 (amidohydrolase domain containing 1)
- ATP6V1C2 (ATPase H+ transporting V1 subunit C2)
- SERPINB7 (serpin family B member 7)
- MAP3K5 (mitogen-activated protein kinase kinase kinase 5)
- TLL1 (tolloid like 1)
- KLK11 (kallikrein related peptidase 11)
- NIPAL1 (NIPA like domain containing 1)
- RAD17 (RAD17 checkpoint clamp loader component)
- ANGPTL7 (angiopoietin like 7)
- ABCA4 (ATP binding cassette subfamily A member 4)
- TNFSF8 (TNF superfamily member 8)
- FAM216B (family with sequence similarity 216 member B)
- EGFL6 (EGF like domain multiple 6)
- ECSCR (endothelial cell surface expressed chemotaxis and apoptosis regulator)
- TBX15 (T-box transcription factor 15)
- CHST2 (carbohydrate sulfotransferase 2)
- DPT (dermatopontin)
- RET (ret proto-oncogene)
- UBE2S (ubiquitin conjugating enzyme E2 S)
- ST7 (suppression of tumorigenicity 7)
- ZNF546 (zinc finger protein 546)
- GPR26 (G protein-coupled receptor 26)
- SMAD9 (SMAD family member 9)

Decreased expression (330):
ABCA13, ABHD2, ACRV1, ACSBG2, ACTG2, ACTL7A, ACTL9, ACTRT2, ACVR1C, ADAM21, ADAM7, ADAMTS3, AIF1, AKAP3, AKAP4, ALLC, ANGPTL1, ANKRD35, ANKRD45, ANKRD61, APOBEC4, ARMC12, ARR3, ARRDC5, ASB17,
ATP6V1E2, BABAM2, BANF2, BATF2, BCL2L14, BPIFA3, BSND, CABS1, CABYR, CALB1, CAPZA3, CARTPT, CATSPER1, CATSPER3, CBY2, CCDC159, CCDC63, CCDC70, CCDC81, CCDC85A, CCER1, CCRL2, CCT8L2, CD180, CD96,
CDC123, CDH4, CDRT4, CEP295NL, CFHR1, CHGA, CIB4, CIMAP1A, CIMIP2A, CIMIP4, CLDN6, CLDND2, CLEC4C, CLIC6, CNPY1, COL20A1, COL22A1, CPB1, CPOX, CREB3L4, CSNK1D, CTNNA3, CUZD1, DCLK1, DDI1,
DEUP1, DGKK, DLX1, DNAJB8, DNAJC5B, DPYSL3, DQX1, DUSP13B, DYDC2, EFCAB6, EFCAB9, EIF2B5, EIF3H, ELK3, ENO2, ENPP3, FAM110A, FAM170B, FAM209B, FAM217A, FAM221B, FAM227A, FAM229A, FAM3B, FANCD2OS,
FHDC1, FHL3, FHL5, FPR1, FSCN3, FTMT, FUT9, FZD9, GABRG1, GALNTL5, GAPDHS, GARIN1B, GARIN3, GARIN4, GARIN5A, GET4, GFAP, GIMAP1-GIMAP5, GJA10, GJB4, GLYAT, GPSM3, GPX5, GPX6, GRIN3A,
GSG1, HAS3, HDAC11, HK1, HMGB4, HOOK1, HOXA2, HSPA1L, ICA1, IFI16, IL10, IL1RAPL2, IL1RN, IL33R, INA, IQCF1, IQCF5, IQSEC2, IRGC, ISG20, IZUMO1, IZUMO3, KCNE3, KCTD16, KIF17,
KIF2B, KLF3, KLHL10, KRT26, LCN8, LHX9, LIPE, LIPN, LKAAEAR1, LOC100505478, LOC100505841, LOC101928761, LOC101929469, LOC102723545, LOC102723899, LOC285423, LOC728392, LOC730159, LRFN1, LRIT1, LRRC18, LRRC69, LRRIQ4, LYPD8, LYRM7,
LYZL1, LYZL4, MAP2, MBD3L1, MCTP2, MICAL2, MIPOL1, MMEL1, MORN3, MUC5AC, NCR1, NIPAL4, NOL3, NOXRED1, NPC2, NT5C1B, ODF1, OR13J1, OR6A2, PABPC4L, PAQR9, PCDHB11, PDILT, PDZK1, PDZK1IP1,
PFKFB1, PFN3, PGK2, PIWIL4, PLA2G10, PLA2G12B, PMFBP1, PNLIP, PPM1J, PRDM14, PRKCQ, PRM3, PROCA1, PROZ, PRR12, PRR22, PRSS46P, PRSS54, PRSS55, PTHLH, PTRH2, PWWP2B, PYGO2, RNASE10, RNF133,
RNF151, ROPN1, SAXO1, SAXO4, SCP2D1, SELENOV, SFRP1, SIRPB1, SIT1, SLC14A1, SLC16A4, SLC22A14, SLC35G6, SLC4A11, SLC51A, SLFNL1, SMIM23, SOD2, SPACA4, SPACA7, SPAM1, SPATA19, SPATA21, SPATA25, SPATA3,
SPATC1, SPATC1L, SPCS2, SPEM1, SPINK8, SPMAP2, SPMIP10, SPMIP8, SPMIP9, SPZ1, SREBF2, STARD10, STAT4, STX3, SUN5, SUSD5, SYNC, SYT6, TAC3, TAFA2, TBC1D21, TEX13A, TEX14, TEX22, TEX35,
TEX36, TEX38, TGM5, THSD4, TMBIM4, TMC5, TMEM210, TMEM225, TMEM231, TMEM247, TMEM270, TMEM53, TMPRSS15, TMPRSS4, TNFRSF4, TP53TG5, TPRG1, TRAF6, TRIM42, TRIML1, TRPC5, TSGA13, TSKS, TSPAN2, TSSK1B,
TSSK2, TSSK6, TTC39A, TUT7, TXNDC2, TXNDC8, TYRP1, UBL4B, UBQLN3, UBQLNL, UPK3BL1, USP50, VIL1, VIPR1, VSIG2, VWA3A, WBP2NL, WDR18, WDR64, YWHAE, ZAN, ZBTB49, ZDHHC17, ZDHHC19, ZIK1,
ZMYND15, ZNF474, ZNF580, ZNRF4, ZYG11A

Study: GDS4791
Link: http://www.ncbi.nlm.nih.gov/geo/query/acc.cgi?acc=GDS4791
